Organism: Homo sapiens
Source: Enrichr library LINCS L1000 Chem Pert
Set type: genes differentially expressed after treatment with a drug or compound
Resource: https://clue.io/

Up-regulated or higher (55):
ABHD4 ADGRG2 AKR1C3 ALDOC AMDHD2 BEX1 BHLHE40 BNIP3L CDKN1A CES1 CMAHP DAPK1 DHCR24 DNAJC6 ENO2 ENPP1 EPCAM FAM117A FAS FDFT1 FTH1 GNPDA1 GOLGA8A GRN IDI1
IDS IGFBP3 INSIG1 ITM2A LDOC1 LGALS8 LPIN1 MAGED2 MTSS1 NBR1 NPC2 OPTN PDGFC PDZK1 QPRT RAB29 RBP1 REEP1 RPS27L RRAGC SDC4 SH3BGRL SLC7A11 SNAP25 SULT1A1
SYT1 TMEM41B TPP1 VAT1 YPEL5

Down-regulated or lower (106):
- CXCL8 (C-X-C motif chemokine ligand 8)
- DHFR (dihydrofolate reductase)
- IMPA2 (inositol monophosphatase 2)
- UBE2S (ubiquitin conjugating enzyme E2 S)
- NME1 (NME/NM23 nucleoside diphosphate kinase 1)
- GINS2 (GINS complex subunit 2)
- ATAD2 (ATPase family AAA domain containing 2)
- TK1 (thymidine kinase 1)
- ID1 (inhibitor of DNA binding 1)
- CKS1B (CDC28 protein kinase regulatory subunit 1B)
- MYCBP (MYC binding protein)
- SERPINF1 (serpin family F member 1)
- BIRC5 (baculoviral IAP repeat containing 5)
- BCL11A (BCL11 transcription factor A)
- ZWINT (ZW10 interacting kinetochore protein)
- MCM5 (minichromosome maintenance complex component 5)
- CD24 (CD24 molecule)
- ASF1B (anti-silencing function 1B histone chaperone)
- MMP12 (matrix metallopeptidase 12)
- PTTG1 (PTTG1 regulator of sister chromatid separation, securin)
- TYMS (thymidylate synthetase)
- CCNB1 (cyclin B1)
- KIF20A (kinesin family member 20A)
- H2AX (H2A.X variant histone)
- TFPI2 (tissue factor pathway inhibitor 2)
- MCM7 (minichromosome maintenance complex component 7)
- MCM6 (minichromosome maintenance complex component 6)
- ID3 (inhibitor of DNA binding 3)
- CENPU (centromere protein U)
- HMMR (hyaluronan mediated motility receptor)
- SRM (spermidine synthase)
- LUM (lumican)
- MCM3 (minichromosome maintenance complex component 3)
- ETV1 (ETS variant transcription factor 1)
- DPT (dermatopontin)
- FANCI (FA complementation group I)
- UBE2C (ubiquitin conjugating enzyme E2 C)
- VCAN (versican)
- LAMB1 (laminin subunit beta 1)
- HOMER2 (homer scaffold protein 2)
- LMNB1 (lamin B1)
- TPX2 (TPX2 microtubule nucleation factor)
- CDK1 (cyclin dependent kinase 1)
- COL3A1 (collagen type III alpha 1 chain)
- FEN1 (flap structure-specific endonuclease 1)
- CHEK2 (checkpoint kinase 2)
- TNC (tenascin C)
- PPA1 (inorganic pyrophosphatase 1)
- RFC3 (replication factor C subunit 3)
- CDC25A (cell division cycle 25A)
- MYBL2 (MYB proto-oncogene like 2)
- KPNA2 (karyopherin subunit alpha 2)
- CKS2 (CDC28 protein kinase regulatory subunit 2)
- NCAPG2 (non-SMC condensin II complex subunit G2)
- AURKB (aurora kinase B)
- YKT6 (YKT6 vesicular SNARE protein)
- BRCA1 (BRCA1 DNA repair associated)
- COL5A2 (collagen type V alpha 2 chain)
- PBK (PDZ binding kinase)
- CDC6 (cell division cycle 6)
- CDC20 (cell division cycle 20)
- CKAP4 (cytoskeleton associated protein 4)
- RRM2 (ribonucleotide reductase regulatory subunit M2)
- RANBP1 (RAN binding protein 1)
- CDKN3 (cyclin dependent kinase inhibitor 3)
- MAD2L1 (mitotic arrest deficient 2 like 1)
- MCM4 (minichromosome maintenance complex component 4)
- PLK1 (polo like kinase 1)
- RNASEH2A (ribonuclease H2 subunit A)
- TACC3 (transforming acidic coiled-coil containing protein 3)
- MCM2 (minichromosome maintenance complex component 2)
- NETO2 (neuropilin and tolloid like 2)
- CXCL9 (C-X-C motif chemokine ligand 9)
- E2F2 (E2F transcription factor 2)
- PRC1 (protein regulator of cytokinesis 1)
- AKT3 (AKT serine/threonine kinase 3)
- GAL (galanin and GMAP prepropeptide)
- DTL (denticleless E3 ubiquitin protein ligase adapter)
- GPM6B (glycoprotein M6B)
- RND3 (Rho family GTPase 3)
- COL6A1 (collagen type VI alpha 1 chain)
- RGS5 (regulator of G protein signaling 5)
- BOP1 (BOP1 ribosomal biogenesis factor)
- TRIP13 (thyroid hormone receptor interactor 13)
- TCL1A (TCL1 family AKT coactivator A)
- TPD52 (tumor protein D52)
- NUSAP1 (nucleolar and spindle associated protein 1)
- TOP2A (DNA topoisomerase II alpha)
- DLD (dihydrolipoamide dehydrogenase)
- NPTX2 (neuronal pentraxin 2)
- ZWILCH (zwilch kinetochore protein)
- LIG1 (DNA ligase 1)
- PCLAF (PCNA clamp associated factor)
- FIS1 (fission, mitochondrial 1)
- GTSE1 (G2 and S-phase expressed 1)
- TMPO (thymopoietin)
- SPON2 (spondin 2)
- HMGB1 (high mobility group box 1)
- HLA-DQB1 (major histocompatibility complex, class II, DQ beta 1)
- DSCC1 (DNA replication and sister chromatid cohesion 1)
- CEP55 (centrosomal protein 55)
- CCNA2 (cyclin A2)
- FABP5 (fatty acid binding protein 5)
- GINS1 (GINS complex subunit 1)
- NEK2 (NIMA related kinase 2)
- CDK2 (cyclin dependent kinase 2)

Set: LJP006 LNCAP 24H-WZ-4-145-10
